Organism: Homo sapiens
Source: Enrichr library HDSigDB Human 2021
Set type: gene signatures collected for Huntington's disease research
Resource: https://www.hdinhd.org/

Genes (70):
- SCN3B (sodium voltage-gated channel beta subunit 3)
- FOS (Fos proto-oncogene, AP-1 transcription factor subunit)
- RBM47 (RNA binding motif protein 47)
- CHCHD2P9 (coiled-coil-helix-coiled-coil-helix domain containing 2 pseudogene 9)
- GBP4 (guanylate binding protein 4)
- RGCC (regulator of cell cycle)
- ROBO1 (roundabout guidance receptor 1)
- FAS (Fas cell surface death receptor)
- VGF (VGF nerve growth factor inducible)
- USP41P (ubiquitin specific peptidase 41, pseudogene)
- FAM76A (family with sequence similarity 76 member A)
- LPIN1 (lipin 1)
- MX1 (MX dynamin like GTPase 1)
- CH25H (cholesterol 25-hydroxylase)
- CCNO (cyclin O)
- H2BC5 (H2B clustered histone 5)
- RGS4 (regulator of G protein signaling 4)
- SLC17A8 (solute carrier family 17 member 8)
- CCL4 (C-C motif chemokine ligand 4)
- GRHL2 (grainyhead like transcription factor 2)
- CBS (cystathionine beta-synthase)
- GJB2 (gap junction protein beta 2)
- PTX3 (pentraxin 3)
- CKMT1A (creatine kinase, mitochondrial 1A)
- LCE3B (late cornified envelope 3B)
- GOT1L1 (glutamic-oxaloacetic transaminase 1 like 1)
- TP53INP1 (tumor protein p53 inducible nuclear protein 1)
- CDKN1A (cyclin dependent kinase inhibitor 1A)
- LCE3C (late cornified envelope 3C)
- SAMD9L (sterile alpha motif domain containing 9 like)
- CXCL10 (C-X-C motif chemokine ligand 10)
- LCE3D (late cornified envelope 3D)
- INA (internexin neuronal intermediate filament protein alpha)
- SVOP (SV2 related protein)
- LCE3E (late cornified envelope 3E)
- ADAMTS18 (ADAM metallopeptidase with thrombospondin type 1 motif 18)
- APOBEC1 (apolipoprotein B mRNA editing enzyme catalytic subunit 1)
- MMP13 (matrix metallopeptidase 13)
- MAFF (MAF bZIP transcription factor F)
- DCN (decorin)
- H2BC13 (H2B clustered histone 13)
- CCL4L1 (C-C motif chemokine ligand 4 like 1)
- CCL4L2 (C-C motif chemokine ligand 4 like 2)
- GBP7 (guanylate binding protein 7)
- MX2 (MX dynamin like GTPase 2)
- CPZ (carboxypeptidase Z)
- PITX2 (paired like homeodomain 2)
- CHCHD2 (coiled-coil-helix-coiled-coil-helix domain containing 2)
- ZNF750 (zinc finger protein 750)
- TRPM6 (transient receptor potential cation channel subfamily M member 6)
- LCE3A (late cornified envelope 3A)
- TEK (TEK receptor tyrosine kinase)
- SERPINB2 (serpin family B member 2)
- MS4A10 (membrane spanning 4-domains A10)
- H2BC18 (H2B clustered histone 18)
- CKMT1B (creatine kinase, mitochondrial 1B)
- RBP7 (retinol binding protein 7)
- ATF3 (activating transcription factor 3)
- CLIC6 (CLIC family member 6)
- PTPRD (protein tyrosine phosphatase receptor type D)
- P2RX7 (purinergic receptor P2X 7)
- USP18 (ubiquitin specific peptidase 18)
- EDNRA (endothelin receptor type A)
- FAM180A (family with sequence similarity 180 member A)
- RBFOX1 (RNA binding fox-1 homolog 1)
- FST (follistatin)
- IL6 (interleukin 6)
- ARPP21 (cAMP regulated phosphoprotein 21)
- SULT4A1 (sulfotransferase family 4A member 1)
- KLRD1 (killer cell lectin like receptor D1)

Gene list: Bcl11b Up-Regulated Genes In Mouse Striatal Cells GSE31096
Study: GSE31096
